# Dexbrompheniramine

Organism: Homo sapiens
Source: Enrichr library LINCS L1000 Chem Pert Consensus Sigs
Set type: genes differentially expressed after treatment with a drug or compound
Resource: https://maayanlab.cloud/sigcom-lincs/#/Download

Up-regulated or higher (244):
ABCC4 ACAT2 ACSBG1 ACTA2 ADCY3 ADH5 ADO ALDH3B2 ANGPT2 ANGPTL2 ANXA1 AQP9 ARG1 ASXL2 ATP5MC2 ATXN1 AURKB AUTS2 B4GALT6 BASP1 BCAT1 BCL2A1 BEX3 BOLA1 BPHL
BRINP3 C1QTNF3 CA6 CALB1 CBR4 CCN4 CCNF CD69 CD99 CDH11 CFHR5 CHAC1 CHD1 CHL1 CHN1 CLEC2B CLEC2D CNR1 COL10A1 COL11A1 COL5A2 COMP CORIN CORO1A CRYBG1
CSRP1 CSRP2 CST1 CTSK CUEDC2 DAAM1 DACT1 DCK DCUN1D4 DCXR DDX3Y DEDD DKK3 DOCK4 DSG1 DUSP1 DUSP2 EDN1 EEF1D EGR2 EIF1AY EIF4E ELP4 ENC1 EPHA4
EPYC ETNPPL FABP5 FAM107A FAM169A FAP FBXO11 FGGY FJX1 FLRT2 FST FZD10 G3BP1 GALNT6 GATM GPM6A GPR137B GPR37 GPR88 GREM1 HAT1 HMGB2 HOPX HPR HSD11B1
HTN3 ID3 IFRD2 IGF2BP3 INHBA INHBB IVNS1ABP JUNB KANSL1L KATNBL1 KDM5D KIF14 KLRG1 LAGE3 LRRC41 LYPLA1 MAPKAPK5 MATN2 MCTP1 MEIS1 MFAP2 MIPEP MMP10 MMRN1 MNAT1
MRPS7 MSMO1 NDUFC1 NLGN4Y NPIPB3 NR1D2 NREP NSG1 NUAK1 NUDT4 NUDT6 NUP85 NUSAP1 OGN OXR1 PAGE4 PAK1 PAN2 PBX3 PCDH9 PDE4B PDGFA PDGFC PDLIM5 PDPN
PDZD2 PEBP1 PHACTR1 PIP PLAU PLEKHO1 PLK1 PLP1 PLP2 POGLUT2 PON1 PPBP PPP3CA PREB PRR5L PTOV1 PTPRC PTPRG PTPRZ1 PWP1 RALGPS2 RARRES2 RCN1 REST RFNG
RGCC RGS10 ROBO1 RPL14 RPL36 RPS4Y1 S100A2 S100A6 SACS SCGB1D2 SCGB2A2 SELE SERPINF1 SHMT2 SIRT3 SKP1 SLC2A10 SLC38A1 SLC5A6 SLC7A11 SMAD1 SMS SMYD3 SNAI2 SORL1
SOX9 SPARC SPOCK1 SRGN SRPX STK10 TAGLN TAOK3 TCEAL2 TCF21 TCIM TDG TESC TFAM TFR2 TGFBI TGFBR2 THBS2 TIMM9 TKTL1 TMA16 TMEM131L TNFSF15 TNIK TP63
TPSB2 TSEN2 TSPAN5 TSPAN8 TUBB2A TUBB2B TUBB3 TYRP1 UBE2D3 USP46 USP9Y UTY VCAM1 VDAC1 VPS28 YTHDF1 ZBTB20 ZNF652 ZNF721

Down-regulated or lower (243):
ACP2, ACP5, ACVR1B, ADA2, ADAMDEC1, ADAMTS1, ADCY9, ADGRL2, AKR1B1, AKR1C2, AKR1C3, ALDH3B1, ALOX5, AMOTL2, AOC3, APOL1, AQP1, ATP13A1, BCL2L2, BEX1, BHLHE41, C2, C3, CA12, CA2,
CACNA2D2, CASP10, CCDC69, CCL19, CCR2, CDH1, CDK11A, CDKN1C, CEACAM7, CFD, CHI3L1, CHMP4A, CKB, CLCA4, CLCN3, CLDN4, CPB1, CPM, CRYAB, CTSH, CTSV, CYBA, CYBB, DAAM2, DCLK1,
DCPH1, DDX3X, DEPP1, DHRS3, DLK1, DMBT1, DNAJA3, DPYD, ECHDC1, EFHD1, EFNA5, EIF2S3, EIF5A, EIF5B, ELF3, EML2, ESR1, FAM13A, FARP1, FCGBP, FOLR1, FTH1, FUCA1, GAB2, GABRE,
GABRP, GALC, GALNT12, GANAB, GCLM, GCNT3, GDF15, GLDC, GLYR1, GNAS, GPRC5A, GPX3, GRN, GSR, GSTA1, GULP1, HDAC9, HLA-DMB, HMGN3, HMOX1, HNRNPL, IFI30, IFI6, IGFBP5, INA,
ISYNA1, ITGA6, ITPR3, JAG1, KAT6B, KCND3, KCNK3, KCTD12, KDM5C, KDM6A, KLK10, KRT15, KRT18, KRT19, LAMP3, LAPTM4B, LCN2, LGALS3BP, LGR5, LMNB1, LUM, LY6E, LY75, MAFB, MAGEA12,
MAGEA3, MAGEA4, MAGEA6, MAGED1, MALL, MAN1C1, MAOA, MET, MFAP5, MFGE8, MICALL1, MOCOS, MYH14, NBEA, NCAM1, NCK1, NDRG2, NFE2L3, NHERF1, NLRP2, NMB, NPEPL1, NT5E, OGDH, OLFM4,
OLFML2A, PDZK1IP1, PFKM, PFN2, PGD, PIM2, PLA2G2D, PLAAT3, PLAC8, PLBD1, PLEKHB2, PLIN1, PLS1, PNMA8A, PODXL, POU2AF1, PPL, PRAME, PROM1, PRPF4, PTGIS, PTX3, PUDP, PYGB, QPCT,
RAD23B, RARRES1, RBBP8, RBM47, REG1A, RETREG1, RNF128, RRBP1, RRS1, RTN1, RTN3, SASH1, SCNN1A, SDC4, SEC14L1, SELENBP1, SEMA3C, SEMA5A, SERPINA1, SFRP1, SGK1, SLC7A7, SLPI, SMC1A, SOCS1,
SPTBN1, SRC, STAT1, STC2, STEAP3, STK26, STK38L, STK39, STMN2, STS, SULT1A1, SVIL, SYBU, TAF15, TBC1D9, TCTA, TES, TGFA, TGFBR3, TGM2, THOC2, TLR4, TNFSF10, TNS1, TNXB,
TPD52, TPD52L1, TRIM2, TSNAX, TSPAN13, TSPAN7, TSPYL5, TXNDC9, TXNIP, UCHL1, UNC93B1, VEGFA, VGF, VLDLR, VTCN1, WDR7, WFDC2, ZNF423
